Organism: Homo sapiens
Source: Harmonizome dataset Tahoe Therapeutics Tahoe 100M Perturbation Atlas
Set type: drug perturbation
Association: gene-drug perturbation associations by differential expression of gene following drug perturbation
Measurement: gene expression by RNA-seq

Increased expression (100):
ANXA1, TRIO, MBNL2, TIMP3, TMSB4X, NAMPT, EMP1, GPRC5A, EZR, ESYT2, EFNA5, BZW1, NRG1, JMJD1C, NFATC2, EFHD2, ADAMTS16, DSTN, PHLDB2, LGR4, MEF2A, ETS1, PIBF1, DUSP6, SLC5A3,
QKI, DIS3, DLG1, MORF4L2, FAM13A, RND3, UACA, COPB1, RUNX1, LMO7, TMEM263, SAMD9, SLC6A6, RAI14, GOLGB1, CLDN1, SLC38A1, AKAP9, HSP90B1, ANKRD33B, BNIP3L, DST, FOS, TMF1, SSBP2,
OPTN, SLC12A2, SGMS2, FN1, DSPP, FOSB, TBC1D22A, RBMS3, CD44, FHIP1A, FNBP1L, SCFD1, UBE2D3, STK17B, YEATS2, FNIP1, RPL26, PDE4D, UAP1, ELL2, CRY1, EREG, IL1RAP, RRP12, ALCAM,
AHR, RPL30, MLF1, NFKBIZ, TAS2R14, HIBCH, HMBOX1, BHLHE40, ARFGEF3, PPARG, OSBPL9, PHF3, YWHAZ, SLC45A4, CAMK1D, HADHA, PLAC8, ANKIB1, GNAI3, GLS2, LITAF, FBXL2, NKTR, DCBLD2, PFDN4

Decreased expression (100):
AHNAK, POTEF, PTMA, TMSB10, ENO1, GAPDH, ACTN4, PKM, PLEC, UBC, SULF1, B2M, SLC35F3, MT2A, SULF2, SRRM2, HLA-B, PGK1, MTSS1, PRRC2C, B4GALT5, TXNIP, MYH9, RPS3, HSPG2,
RPL23, TSC22D1, EEF2, BCAR3, SH3BGRL3, TGM2, MAP4K4, RPS27A, NDRG1, RPLP2, WSB1, CD59, LMNA, GNAS, PTK2, IGF2, WASF2, IFITM1, KRT17, ST3GAL6, MSN, ECE1, LOC112694756, S100A11, IGFBP4,
IFI6, EIF4A1, CALU, CD9, RERE, MYO10, LAMA5, PCDH1, ITGA2, FLNB, ANO1, DHRS3, IFITM3, ITGA3, GNB1, DIAPH1, RPL8, NUCKS1, KRT14, PLS3, RPS13, NAV2, RPS19, MMP14, PALM2AKAP2,
LRRC8A, TNIP1, RICTOR, OGA, RPL37, SRPK2, TPM4, P4HB, RPL36, FLNA, RPL37A, EPHA2, MCL1, RPL7A, MARCHF6, PCBP2, KCNK1, ITGA6, HMGA2, ABTB2, CALR, IFI27, MUC5AC, CDH11, PALLD

Gene set: Erlotinib_Hs 766T
Erlotinib perturbation in Hs 766T cell line (Tahoe Therapeutics)
